CPC011 PC3 24H-alprazolam-10.0
Homo sapiens, Enrichr library LINCS L1000 Chem Pert

Set type: genes differentially expressed after treatment with a drug or compound
Resource: https://clue.io/

Up-regulated or higher (15):
AP3S2, ATF7IP, ATP6V0A1, BAG3, BRD3OS, CCND2, COPS7B, EPS8L1, GAPVD1, GMFB, GOLGB1, IL16, PSMG1, STUM, UTP25

Down-regulated or lower (34):
- ADSL (adenylosuccinate lyase)
- AFF1 (ALF transcription elongation factor 1)
- AK2 (adenylate kinase 2)
- AKT1 (AKT serine/threonine kinase 1)
- ALMS1 (ALMS1 centrosome and basal body associated protein)
- BCKDK (branched chain keto acid dehydrogenase kinase)
- BICD2 (BICD cargo adaptor 2)
- CAD (carbamoyl-phosphate synthetase 2, aspartate transcarbamylase, and dihydroorotase)
- CASK (calcium/calmodulin dependent serine protein kinase)
- CDKN2D (cyclin dependent kinase inhibitor 2D)
- CLCNKB (chloride voltage-gated channel Kb)
- CLN3 (CLN3 lysosomal/endosomal transmembrane protein, battenin)
- CLN5 (CLN5 lysosomal BMP synthase)
- CORIN (corin, serine peptidase)
- CREB1 (cAMP responsive element binding protein 1)
- CTSE (cathepsin E)
- DIPK2B (divergent protein kinase domain 2B)
- FRZB (frizzled related protein)
- HNRNPH2 (heterogeneous nuclear ribonucleoprotein H2)
- HTR3A (5-hydroxytryptamine receptor 3A)
- HUNK (hormonally up-regulated Neu-associated kinase)
- HUS1 (HUS1 checkpoint clamp component)
- IGHM (immunoglobulin heavy constant mu)
- KLF3-AS1 (KLF3 antisense RNA 1)
- NPRL3 (NPR3 like, GATOR1 complex subunit)
- PCM1 (pericentriolar material 1)
- PSME2 (proteasome activator subunit 2)
- SHC1 (SHC adaptor protein 1)
- SMNDC1 (survival motor neuron domain containing 1)
- TBC1D1 (TBC1 domain family member 1)
- TRIM2 (tripartite motif containing 2)
- UBE3C (ubiquitin protein ligase E3C)
- ZDHHC6 (zDHHC palmitoyltransferase 6)
- ZNF451 (zinc finger protein 451)
